Gene set: PHKG2 knockdown 96h HCC515
Species: Homo sapiens
Database: Enrichr library L1000 Kinase and GPCR Perturbations
Set type: genes differentially expressed after knockdown, knockout, mutation or overexpression of the named gene
Resource: https://clue.io/

Up-regulated or higher (300):
AARS1, ABCB11, ACHE, ADAMTS13, AGAP2, AHI1, ALOX12B, ANKZF1, ANTXR1, APBB3, APOA4, ARAP2, ARFGEF2, ARHGAP32, ARMH3, ART1, ASCL3, BAZ2B, BCAT2, BCKDK, BEAN1, BEST1, BICC1, BSG, BTG4,
C19orf73, C22orf31, C5AR2, C9, CACNA1E, CANT1, CAPN10, CARF, CCIN, CCL16, CCT8, CCT8L2, CD180, CD68, CEBPA, CEP112, CEP152, CGGBP1, CH25H, CHPF, CHRNB3, CLCN6, CLIC4, CNOT4, CNTN6,
COL19A1, COL4A4, COLEC11, COLQ, COQ8A, CSNK1D, CST1, CTAGE1, CYLC2, CYP3A43, CYTH4, DHRS12, DLG4, DNAH17, DNAJB12, DNAJC4, DUSP8, DYM, EBP, EDA, EDN2, EDRF1, ELP6, EMP2, EPB42,
EPHA3, ERAP2, ERCC4, ESRRA, EXOSC1, EZH1, F9, FAIM, FAM182A, FAM182B, FBXO4, FCGR1A, FGF22, FHIP2B, FKBP2, FLI1, FLT3, FMNL1, FMO4, FRAS1, FUT7, GALR2, GFOD1, GGA2, GGTLC2,
GNAS, GP6, GPER1, GPR143, GPR4, GRIK2, GRIN2D, GRK4, GTF2E2, H3-4, HCG4, HCG9, HES1, HIP1, HPS1, HR, HS6ST1, HSPA12A, IFNA17, IL5, INSL3, INTS8, IREB2, IRF7, KCNJ5,
KIF17, KIF25-AS1, KLF3-AS1, KLHL18, KRI1, KRT18, KRT83, KRT85, L3MBTL1, LCT, LDLR, LHB, LILRA1, LIMD2, LIPA, LMAN2L, LOC100134713, LRPPRC, MAP3K7, MAP4K1, MAPK14, MAPK4, MAPK8IP3, MATCAP2, MBL1P,
MED31, MED9, MFNG, MGAT1, MICALL1, MINDY2, MIPEP, MLNR, MMP25, MNS1, MRC2, MRPL48, MRPS18C, MYCT1, MYH6, MYH7B, N4BP3, NENF, NEURL1, NFRKB, NMT1, NPR3, NR1I3, NR6A1, NSUN7,
NTNG1, NUP188, NUP214, OGA, OGT, OR1E1, OR1G1, OR51E2, OSGIN2, P2RX7, P3H3, PALS1, PARP11, PAXBP1, PCDH1, PCDHGC3, PDCD6, PDE11A, PDHA2, PHF20L1, PIERCE1, PIP4K2B, PKD2L2, PKMYT1, PLCG2,
POLR2J4, POPDC2, PPME1, PPP2R1B, PRMT8, PRPS1L1, PSKH1, RABGGTA, RAD51D, RAD52, RAF1, RANBP10, RAP1GDS1, RAPSN, RASA4, RASAL2, RASGRP2, RBMXL2, RBMY2FP, RFC1, RFPL1S, RGS12, RHOBTB2, RIBC2, RIPOR2,
RNF123, RNF41, RPL12, RPL15, RPL32, RPL37, RPL7A, RPS19, RPS24, RUNX1, SCAP, SCARB1, SEC14L3, SEC24C, SELL, SEMA3F, SETDB1, SFSWAP, SGPL1, SHCBP1L, SHH, SIPA1L1, SIRPB1, SKI, SLA,
SLC12A4, SLC2A4, SLC5A7, SLITRK2, SMC6, SMR3A, SNX16, SOCS7, SORT1, SPATA1, SPATA31C2, SPDEF, SPOCK2, SPP2, SPTBN5, SREBF2, SREK1IP1, SSBP2, SSX1, STMN3, STX7, SYT12, TAF7L, TAS2R7, TASL,
TCF12, TEX14, TLX2, TMEM258, TNKS, TP53TG5, TPT1, TRMT9B, TTLL5, TUBB6, ULK2, VARS1, VPS13C, VPS53, WDR55, XRCC4, ZBTB22, ZBTB33, ZMYND10, ZNF222, ZNF286A, ZNF391, ZNF471, ZNF688, ZXDB

Down-regulated or lower (300):
AAK1, AAMP, ABCD2, ABCD4, ACKR2, ACSF2, ADCY1, AKAP6, ANAPC10, ANXA2, APH1A, ARSJ, ASIC1, ATAT1, ATP1A3, B3GALT5, BAZ2A, BCL2A1, BCL2L1, BRD7P3, BRF2, BRINP2, BTN2A2, C10orf88, C1orf159,
C1orf50, CABP1, CABP5, CALML3, CAMK2A, CAPN2, CARD10, CCDC33, CCDC82, CCDC91, CCND2, CCR7, CD3D, CD55, CD96, CDK5R2, CDKL1, CEND1, CEP250, CHD7, CHIA, CLDN18, CLDN3, CLEC4M, COIL,
COPB1, COX10, CPE, CRCP, CREBBP, CRYBB2, CSN2, CTDNEP1, CXCL11, CXCR3, CYP2A7P1, CYP2C19, DCAF17, DDAH1, DDIT3, DDX25, DDX43, DEXI, DGKD, DGUOK, DHX57, DIAPH2-AS1, DNALI1, DPH5, DRD3,
DTNA, DTYMK, EDEM1, EIF4EBP2, EIF4H, EMC2, ERC2-IT1, ERCC3, ETV3, F2RL2, F2RL3, FAIM2, FAM120C, FAM186A, FAM32A, FBXO38, FCN2, FDXR, FEV, FLJ13224, FN3K, FOXA2, FOXN2, GABRR1, GAPDH,
GCNT2, GCNT3, GDF15, GINS3, GLP2R, GMEB1, GOLGA2P5, GOLGA8G, GPR135, GPR45, GPR75, GPR85, GRIN2B, GRM1, GRM6, GRM7, GRTP1, GTF2F1, GTF2H1, GUCY1A2, GZMA, H2AC15, H2AC17, H2BC12, H4C2,
HMGB1, HMHB1, HNRNPH3, HUWE1, IDI2-AS1, IER3, IHH, IL11, IL22RA1, IL3, INHBB, INPP4B, INTS15, ISG20L2, ITGB3, ITGB5, JUNB, KAT8, KBTBD4, KCNIP1, KCNJ14, KCNQ3, KIFAP3, KLF1, KLHL7,
KLRB1, KRABD4, KRT37, LAD1, LCAT, LINC00328, LLPH, LOC100130741, LOC100507009, LOC100507164, LOC145678, LRCH3, LRRC59, LTK, MADCAM1, MAGEA11, MAP3K5, MAPK8IP2, MCCC1, MEGF8, MMP26, MRPS12, MTHFS, MYL6B, MYOF,
NAALADL1, NBPF10, NDST3, NECTIN1, NECTIN3, NEUROD6, NFU1, NGF, NIN, NPAS2, NPY2R, NR1I2, NRG2, NSD3, NT5C2, NUFIP1, NUP54, OCLM, OCRL, OGG1, OPRM1, OR12D2, OR52A1, OR5I1, OTUD7B,
PAX6, PEG10, PHKA1, PI4KB, PIMREG, PLAAT1, PLEKHA5, PNPLA2, POLL, POLR1G, POM121, PRKAB2, PRKCA, PRKG2, PRR16, PSAP, PSPH, PTCD1, PTPA, PTPRH, PXN, RAB1B, RAB3A, RAB3IL1, RAD9A,
REPIN1, RFX3, RIMS1, RNF138, RO60, RPH3A, RPS10, RPS6KB1, RRH, RRP15, SCARA3, SCG3, SCNN1G, SETD4, SGK2, SHISAL1, SLC14A2, SLC18A1, SLC22A17, SLC25A42, SLC30A3, SLC35G2, SLC67A1, SMAD9, SMIM8,
SOD2, SPACA1, SSX5, ST8SIA3, STOML1, STX10, STX6, SUOX, SUZ12, TAAR3P, TAF5, TBC1D10B, TBC1D15, TBC1D29P, TBXAS1, TCP10L3, TEX11, TEX261, TFIP11, THAP3, TIPRL, TMC7, TMEM223, TMEM243, TMEM248,
TMF1, TNP1, TNR, TOE1, TOR1A, TPMT, TRIM46, TRIM58, TSSC4, TTC38, TWF1, UBA6, UBE2D2, UBR4, UGT8, UNC5C, USH1C, UTP18, VPS45, YIPF2, ZNF174, ZNF239, ZNF385D, ZNF518A, ZSCAN32
